Gene list: CPC006 RMUGS 6H-trichostatin a-10.0
Species: Homo sapiens
Database: Enrichr library LINCS L1000 Chem Pert
Set type: genes differentially expressed after treatment with a drug or compound
Resource: https://clue.io/

Up-regulated or higher (119):
- COCH (cochlin)
- CORO1A (coronin 1A)
- GPR22 (G protein-coupled receptor 22)
- QTGAL (queuosine-tRNA galactosyltransferase)
- ATRX (ATRX chromatin remodeler)
- ZNF821 (zinc finger protein 821)
- ARF3 (ARF GTPase 3)
- ANXA11 (annexin A11)
- TEDC2 (tubulin epsilon and delta complex 2)
- HTR3A (5-hydroxytryptamine receptor 3A)
- GALR2 (galanin receptor 2)
- IKBKB (inhibitor of nuclear factor kappa B kinase subunit beta)
- BABAM2 (BRISC and BRCA1 A complex member 2)
- COL18A1 (collagen type XVIII alpha 1 chain)
- CDKN2A (cyclin dependent kinase inhibitor 2A)
- ANK2 (ankyrin 2)
- CGREF1 (cell growth regulator with EF-hand domain 1)
- ACLY (ATP citrate lyase)
- NUBP2 (NUBP iron-sulfur cluster assembly factor 2, cytosolic)
- CCKBR (cholecystokinin B receptor)
- GSTM1 (glutathione S-transferase mu 1)
- PAGR1 (PAXIP1 associated glutamate rich protein 1)
- HAB1
- DICER1 (dicer 1, ribonuclease III)
- RETREG2 (reticulophagy regulator family member 2)
- ARID1A (AT-rich interaction domain 1A)
- ARHGAP22 (Rho GTPase activating protein 22)
- TAF7L (TATA-box binding protein associated factor 7 like)
- THRA (thyroid hormone receptor alpha)
- CDC40 (cell division cycle 40)
- PROS1 (protein S)
- IL27RA (interleukin 27 receptor subunit alpha)
- TMEM97 (transmembrane protein 97)
- EPHA3 (EPH receptor A3)
- HSPH1 (heat shock protein family H (Hsp110) member 1)
- DNAH3 (dynein axonemal heavy chain 3)
- GUCY1B2 (guanylate cyclase 1 soluble subunit beta 2 (pseudogene))
- ACADL (acyl-CoA dehydrogenase long chain)
- AHCYL2 (adenosylhomocysteinase like 2)
- GOLGB1 (golgin B1)
- PNLIPRP2 (pancreatic lipase related protein 2 (gene/pseudogene))
- ANKRA2 (ankyrin repeat family A member 2)
- C10orf95 (chromosome 10 open reading frame 95)
- ZNF586 (zinc finger protein 586)
- CACNA1D (calcium voltage-gated channel subunit alpha1 D)
- AZGP1 (alpha-2-glycoprotein 1, zinc-binding)
- NR2F6 (nuclear receptor subfamily 2 group F member 6)
- CD3E (CD3 epsilon subunit of T-cell receptor complex)
- NREP (neuronal regeneration related protein)
- ITIH3 (inter-alpha-trypsin inhibitor heavy chain 3)
- ESRRA (estrogen related receptor alpha)
- ARFGEF1 (ARF guanine nucleotide exchange factor 1)
- CCND2 (cyclin D2)
- BTBD7 (BTB domain containing 7)
- CRISP1 (cysteine rich secretory protein 1)
- ATP6V0A2 (ATPase H+ transporting V0 subunit a2)
- TCF20 (transcription factor 20)
- KYAT3 (kynurenine aminotransferase 3)
- AQP1 (aquaporin 1 (Colton blood group))
- AOX1 (aldehyde oxidase 1)
- PLS1 (plastin 1)
- ATAD2 (ATPase family AAA domain containing 2)
- CA5BP1 (carbonic anhydrase 5B pseudogene 1)
- AKAP10 (A-kinase anchoring protein 10)
- NOTCH2 (notch receptor 2)
- CPNE3 (copine 3)
- VWA7 (von Willebrand factor A domain containing 7)
- LDLRAP1 (low density lipoprotein receptor adaptor protein 1)
- ST3GAL6 (ST3 beta-galactoside alpha-2,3-sialyltransferase 6)
- IGFBP1 (insulin like growth factor binding protein 1)
- CCDC144A (coiled-coil domain containing 144A)
- NR0B1 (nuclear receptor subfamily 0 group B member 1)
- KIT (KIT proto-oncogene, receptor tyrosine kinase)
- APOE (apolipoprotein E)
- DENR (density regulated re-initiation and release factor)
- ALAD (aminolevulinate dehydratase)
- C2orf72 (chromosome 2 open reading frame 72)
- ARHGAP28 (Rho GTPase activating protein 28)
- ICAM3 (intercellular adhesion molecule 3)
- NPHS2 (NPHS2 stomatin family member, podocin)
- LAMA3 (laminin subunit alpha 3)
- CCNA1 (cyclin A1)
- ARHGAP19 (Rho GTPase activating protein 19)
- COL1A1 (collagen type I alpha 1 chain)
- GADD45A (growth arrest and DNA damage inducible alpha)
- PTK2B (protein tyrosine kinase 2 beta)
- DDX27 (DEAD-box helicase 27)
- BAX (BCL2 associated X, apoptosis regulator)
- AMDHD2 (amidohydrolase domain containing 2)
- ABCA5 (ATP binding cassette subfamily A member 5)
- NOLC1 (nucleolar and coiled-body phosphoprotein 1)
- ISOC1 (isochorismatase domain containing 1)
- NOTCH1 (notch receptor 1)
- ABCF2 (ATP binding cassette subfamily F member 2)
- ARHGAP35 (Rho GTPase activating protein 35)
- ADH5 (alcohol dehydrogenase 5 (class III), chi polypeptide)
- CMPK1 (cytidine/uridine monophosphate kinase 1)
- GULP1 (GULP PTB domain containing engulfment adaptor 1)
- ERBB3 (erb-b2 receptor tyrosine kinase 3)
- ABHD6 (abhydrolase domain containing 6, acylglycerol lipase)
- AGRN (agrin)
- KCNA2 (potassium voltage-gated channel subfamily A member 2)
- MZF1 (myeloid zinc finger 1)
- BSPRY (B-box and SPRY domain containing)
- BCL7C (BAF chromatin remodeling complex subunit BCL7C)
- BCL6 (BCL6 transcription repressor)
- RADX (RPA1 related single stranded DNA binding protein, X-linked)
- CAMK2B (calcium/calmodulin dependent protein kinase II beta)
- CACTIN (cactin, spliceosome C complex subunit)
- WASHC3 (WASH complex subunit 3)
- FOXC2 (forkhead box C2)
- IGHM (immunoglobulin heavy constant mu)
- KRIT1 (KRIT1 ankyrin repeat containing)
- CTBP2 (C-terminal binding protein 2)
- RARB (retinoic acid receptor beta)
- ITGB3 (integrin subunit beta 3)
- BCL7A (BAF chromatin remodeling complex subunit BCL7A)
- GRN (granulin precursor)
- CAPN9 (calpain 9)

Down-regulated or lower (67):
- ADRB3 (adrenoceptor beta 3)
- ADSL (adenylosuccinate lyase)
- AKAP13 (A-kinase anchoring protein 13)
- AKIRIN2-AS1
- AKR1A1 (aldo-keto reductase family 1 member A1)
- AP1M2 (adaptor related protein complex 1 subunit mu 2)
- ARHGAP44 (Rho GTPase activating protein 44)
- ARL3 (ARF like GTPase 3)
- ASF1A (anti-silencing function 1A histone chaperone)
- ASGR1 (asialoglycoprotein receptor 1)
- BECN1 (beclin 1)
- BLK (BLK proto-oncogene, Src family tyrosine kinase)
- BMP4 (bone morphogenetic protein 4)
- CALY (calcyon neuron specific vesicular protein)
- CCHCR1 (coiled-coil alpha-helical rod protein 1)
- CD28 (CD28 molecule)
- CDHR1 (cadherin related family member 1)
- CDK10 (cyclin dependent kinase 10)
- CDKN1C (cyclin dependent kinase inhibitor 1C)
- CEP43 (centrosomal protein 43)
- CEP57 (centrosomal protein 57)
- CEP76 (centrosomal protein 76)
- CSPG5 (chondroitin sulfate proteoglycan 5)
- CTNND1 (catenin delta 1)
- CTTN (cortactin)
- CUL9 (cullin 9)
- CYTH1 (cytohesin 1)
- DAXX (death domain associated protein)
- DKK3 (dickkopf Wnt signaling pathway inhibitor 3)
- DMAC2L (distal membrane arm assembly component 2 like)
- DNAH17 (dynein axonemal heavy chain 17)
- DNAJC4 (DnaJ heat shock protein family (Hsp40) member C4)
- DOK4 (docking protein 4)
- ECEL1 (endothelin converting enzyme like 1)
- EIF4A1 (eukaryotic translation initiation factor 4A1)
- EYA2 (EYA transcriptional coactivator and phosphatase 2)
- GET1 (guided entry of tail-anchored proteins factor 1)
- GNPDA1 (glucosamine-6-phosphate deaminase 1)
- GPR137 (G protein-coupled receptor 137)
- GPRASP3 (G protein-coupled receptor associated sorting protein family member 3)
- HFE (homeostatic iron regulator)
- HHEX (hematopoietically expressed homeobox)
- HHLA1 (HHLA1 neighbor of OC90)
- HILPDA (hypoxia inducible lipid droplet associated)
- HSPB1 (heat shock protein family B (small) member 1)
- IFNA2 (interferon alpha 2)
- JMJD6 (jumonji domain containing 6, arginine demethylase and lysine hydroxylase)
- KCNA6 (potassium voltage-gated channel subfamily A member 6)
- LMO4 (LIM domain only 4)
- MTDH (metadherin)
- NHLRC2 (NHL repeat containing 2)
- NPR2 (natriuretic peptide receptor 2)
- OXA1L (OXA1L mitochondrial inner membrane insertase)
- PLXNA1 (plexin A1)
- RAB3GAP1 (RAB3 GTPase activating protein catalytic subunit 1)
- RAC2 (Rac family small GTPase 2)
- RPL18 (ribosomal protein L18)
- RUVBL1 (RuvB like AAA ATPase 1)
- SERPINB13 (serpin family B member 13)
- SMNDC1 (survival motor neuron domain containing 1)
- SOX11 (SRY-box transcription factor 11)
- TERF2IP (TERF2 interacting protein)
- TM4SF1 (transmembrane 4 L six family member 1)
- TOX4 (TOX high mobility group box family member 4)
- TSKU (tsukushi, small leucine rich proteoglycan)
- TUBB6 (tubulin beta 6 class V)
- ZNF10 (zinc finger protein 10)
